P2RY12 knockdown 96h HA1E
Homo sapiens, Enrichr library L1000 Kinase and GPCR Perturbations

Set type: genes differentially expressed after knockdown, knockout, mutation or overexpression of the named gene
Resource: https://clue.io/

Up-regulated or higher (300):
ZNF322P1, MTFR1, FMO5, URB1, HPS4, NR0B2, MED4, RPL7, LINC00474, FOXM1, DNAH9, MRPL2, PAX3, XCR1, TGIF2, LOC100128640, TBX10, DYNC2I1, NBR2, KLHL9, SNHG20, CASP2, MOS, MRPS18B, EEF1D,
MGC2889, TF, PTPN12, PKN2, KXD1, SFXN1, POLD4, HOXA2, RPAP2, PTGES, KIF25-AS1, HSD17B1, C1GALT1C1, RAP1B, TMEM177, CBX4, EIF3E, ONECUT2, TUSC2, CDKL3, ESRRA, ACTL6A, ZNF654, INSL6, THRA,
LY6G5C, GPR137, EMC7, SSBP1, SCUBE3, NACA, EMX1, NOC4L, SNAPC4, SNAP29, EZR, RRP12, KHDC4, PA2G4, BTBD18, CSNK2A2, MRPL18, ZFP2, CTNND2, B9D1, CEP41, SERPINI2, FERRY3, NCR2, SPG21,
CRYBA4, PARP16, YBX3, WRNIP1, ERN1, FRAS1, FLT1, PTAFR, PARVB, ADAM30, KIR2DL4, SPATA6L, SLC25A30, TP63, NXF2, ADAM29, ATP8A1, TPT1, SLC6A3, PYCR3, GNB1L, GTF2E2, ERVMER34-1, SLC25A23, RSL24D1,
GEMIN2, MYO19, DKFZP434C153, BMP8B, CTC1, SPAG11B, RPS3A, RAD51D, PMS2P2, TNFSF11, SLC35C1, NYX, LRRC23, EIF3M, MED14, FRMD4B, EEA1, PPP2R2B, LRRN2, ANKMY1, THPO, IFT56, LGMN, HEY1, STAMBPL1,
BNC1, RHPN1-AS1, MASP2, FANCE, TGFB1, LAGE3, OR10J1, RRP7A, INVS, EEF1B2, GAD2, CASS4, CCL16, ACTR8, TMEM231, IFNA5, C8ORF60, LOC339290, POLR1C, TSKS, PTGS2, NOL10, CATSPERG, VPS53, BOP1,
PRMT2, GREM2, NGRN, MIER2, TRAPPC9, PPFIA2, OR12D3, DUS4L, PRICKLE3, MYG1, LYRM9, IL9R, GRK1, NAA40, LARP4B, C2orf72, CBY1, CCDC51, ELOC, USP36, GTF3C3, HRH4, CSTA, CYRIB, TMPRSS6,
CLNS1A, EBF2, CDK10, TIPRL, CNIH1, ZNF440, FAM182B, MCHR1, STAT5B, CCT8L2, DHX35, SLC35E1, CEBPG, FUBP3, GPATCH2, INTS11, DHX40, MAPK4, CYSLTR1, PCYT2, ZXDB, LOC284244, MGMT, WDR91, PITPNM3,
TCOF1, ELL, CTRC, RAPGEF1, S100A12, TAS2R8, FARSA, CDON, ETFA, HCG4B, ZNF471, SRI, NTF3, BIN3-IT1, GALK1, LRIF1, AP1G2, RPS6KB2, VTN, TMCO6, SOCS7, BRAF, MKRN3, FOS, C10orf95,
SERP1, LIMS3, SLC6A11, CPLANE1, KRTAP2-4, ZNF702P, USP27X, CAPN11, SUCLG1, DHDDS, TAF4B, SERPINC1, PTCD3, MIR9-1HG, FBXL18, CYB561, SH3GLB1, BNIP2, TRMT2A, RCVRN, PSME2, ZNF395, LOC100131298, GCFC2, MTNR1A,
SEPTIN6, PRKAB2, GBX1, TXK, PIBF1, LARP7, APC, ERI3, PROC, AFAP1, TRAF3, NR5A1, ALLC, DCAF4, DNAAF2, KLHL25, CCKAR, ARAP1, ABHD11, SLC17A2, PPEF2, ERBB3, METTL16, RASL10A, ZNF665,
HEMK2, ARHGAP28, LCP1, DTX2, EPHA3, ASB13, KLF17P1, HUWE1, ME2, PAPOLB, RPS27, CORO7, HP, CDADC1, MKRN7P, DAGLA, NFATC4, EIF3A, MAPKAPK5-AS1, ZNF573, CES1, BCAN, MPI, RALGDS, ST3GAL6

Down-regulated or lower (300):
GNRH2, TEDAR, KIF15, CAMKMT, ZMYM4, KANK2, ACSM3, UBE2Q1, GMEB1, NAALADL1, MLEC, STAC, STXBP2, ATP6V1A, CD180, DESI2, RPL7A, WNT8B, MTO1, MCPH1, VPS8, INPP5K, ABCC10, TUB, SETD1B,
CREBBP, ZBP1, SLC35B1, HS3ST2, SLC25A36, ANXA2P3, ACTL7A, GNA14, ERMAP, CSPG4, TSR2, KCNK10, HECW1, UBA1, SLC15A1, CNNM1, ARHGAP1, ZBTB7B, SPART, PI4K2A, SLC39A2, NR3C1, ST6GAL1, TRIP12, ZNF174,
PCNX2, HACD3, ZCCHC8, MED16, KRT8P12, TBC1D1, HMMR, NUMA1, HUNK, MC1R, YEATS2, HAL, ZNF787, CELSR3, FAM13A, CHD8, MTA1, F2RL1, TSSK2, SAFB, RAB11FIP3, GRIN2B, SERPINB10, TEX13B, BCL2L2,
PHLDB1, TRMT5, ASAP3, HNRNPC, ACOXL, RPRD2, IGF1R, ACADVL, XPO7, ATP6V0A1, PFAS, FUS, ASL, CTNNA3, SCN5A, UTP14A, ECE1, KRT9, CALCB, WDR59, ALG3, SDC1, RNF185, COG4, POF1B,
ZC3H7A, ZSWIM8, MEIS1, LFNG, UBE4B, APOBEC3G, ATG13, SMC3, PSG7, VPS45, PRX, PLA2G6, PGLYRP4, TXNDC15, KCNQ2, CHMP1A, PELP1, GPS2, TELO2, ADAM19, DIO1, ATG2B, GRM1, ATG4B, KIR2DL2,
ZNF335, PPP3CB, ATF4, NOS3, DST, CAMK1D, LINC01963, DAPK1, MICU1, IFNA6, NKTR, ARNT, ADAM9, CAMK2G, TP53BP1, TRAPPC3, LOC100287387, MIR600HG, TIA1, PQBP1, ST14, FUT8, PAPOLA, ACKR1, OXSR1,
SYCP1, HTR6, EDC4, MNT, GFRA3, ART1, YAP1, UNC93A, LRRFIP2, RASSF8, SYNGR3, CNTN2, PI4KB, FGF23, RAD51C, SVIL, OVGP1, SLC8A1, PTN, PPIH, PPP4R3A, MMP17, RPS2, MSL3, RAD21L1,
CDC7, LSM14B, HLA-DQA1, SARDH, WASL, TREX2, TMEM248, SPATA31F2P, PTPN2, SPRR2C, FLRT3, SCAND2P, JPH2, BIN3, AKR1A1, KIAA0319L, ADGRE3, SNAP91, TMEM39B, POMT1, CREB3L1, AKAP5, LOC100129648, SRY, EEF1G,
NPY5R, NPAP1, BMI1, LARGE1, CILP, LRFN4, CTNNBIP1, H2AP, STUB1, HSD3B1, AREL1, TRAM1, SUPT4H1, CTCF, HNF1B, ABHD17B, LMNA, KEL, ZNF133, KAT6B, KRT3, TIE1, NDRG3, RHBDD3, PRM1,
CFAP44, TEAD1, IL12B, STIL, CELSR2, DUOX1, CHST3, ATP9B, PFKFB4, ITPR1, ATP2C2, FAM131B, GFOD2, RPL22, ACTR1B, CDS1, TACR3, EPHB2, SLC22A13, COX10, POLDIP3, P2RY1, ZDHHC3, BIRC5, DMWD,
GABRG3, PPM1G, POM121L2, CAVIN1, ELOVL1, SLC37A4, IFT122, DYNC1LI1, ZNF365, GMPS, SELP, EXOC3, GGA2, MT4, NIPAL3, LENEP, SLC11A2, MIS12, ZNF79, PRKAR1B, TUBB6, UNC13A, KIAA0408, XPNPEP1, ARHGEF12,
FAM153A, GFOD3P, AMELY, PLCB4, AP4S1, TRIM62, RNF5, GPR21, MED31, RB1CC1, INPP5J, TTC23, PIGV, UBR4, FOLH1B, CDC42EP2, SYMPK, MADD, COA7, NRDC, NCDN, CCDC87, ZDHHC7, H2BC8, F2RL3
